Gene list: CPC006 HCC515 6H-emetine dihydrochloride hydrate (74)-0.63
Species: Homo sapiens
Database: Enrichr library LINCS L1000 Chem Pert
Set type: genes differentially expressed after treatment with a drug or compound
Resource: https://clue.io/

Up-regulated or higher (119):
AASS, ABCA5, ABCF2, ADGRL4, ADRA2A, ADSL, AKR1B1, ALDH7A1, AMACR, AMDHD2, ANGPTL2, ANKRD10, ANKRD17, ANXA4, APBB1, APOE, APOO, AQP1, ARG2, ARHGAP28, ARHGEF3, ARID4B, ATG9A, ATP11A, ATP1A1,
ATP2C1, ATP5F1D, ATPAF2, BAP1, BTK, C11orf71, C1orf54, CA14, CACNG4, CACNG5, CALU, CARMIL1, CASP6, CAV1, CCDC59, CCND3, CCR9, CDC42BPA, CDH15, CDK11A, CEP72, CEP85, CHD8, CHI3L1, CLN8,
COL19A1, COPZ2, CREB1, CSH1, CSNK2A1, CTRL, CXCR4, CYP3A7, DCT, DDX10, DLGAP2, DNAI2, DNALI1, EMC7, EZH2, FAM149B1, FBXL12, FGD1, FGF5, FGF6, FUT7, GABRB3, GGA2, GINS2, GJB1,
GNAL, GPR107, GPR137, HACL2, HCFC2, HEMK1, HIRA, HLF, HMGA2, HNF4G, HNRNPAB, HOMER2, HOXD1, IGSF9B, ITGB3BP, JPT2, KIF20A, LAP3, LPGAT1, MPC2, NABP1, NPC1, NPR2, OGFOD3, P4HTM,
PAN2, PHKB, PRKAR1A, PRKAR1B, PSIP1, RAD51C, RNF167, SH3BP5, SLC35A1, SMNDC1, SORBS3, SOX4, SYK, TMCO1, TOMM70, UBQLN2, UTP14A, XPNPEP1, XPO7

Down-regulated or lower (105):
AGPAT2 WNT7A GAR1 MELK COPS7B CFP ABR RRN3 SOX11 ABCE1 CASP10 CRISP3 ALDH9A1 PKLR GFPT1 SUGCT ACTL7A PWP1 AOAH TEFM PPP1R15A IDUA IGF2R NAV2 EID1
AGGF1 MISP AHCYL2 ADD3 NR0B2 ALDOA SLC27A3 CLTA PRX COPS8 COL4A3 CRTC3 PTPRC SIKE1 FRMPD4 DBR1 BMAL1 ADRA1A ARHGEF18 RPL18 CENPC IGHM NPEPL1 BCKDHB CHL1
ZNF669 RFPL2 CTNNA1 BBIP1 DNPH1 ADAMTS6 SASH3 SPINK2 MFNG RPA1 ADAR CUL4B EDA2R GPR161 RETREG2 GULP1 PPP1R14B RREB1 SLC3A2 BTF3P11 CPA4 CLEC1B PLXNA1 FAM135A CRY2
CRYZ ERBB3 DNAJB1 SSTR3 H2BC8 CUL3 PHC1 WSB2 BCAT2 LINC01565 HESX1 SERPINB13 BZW1 REEP4 VCAN C5 EML3 NR0B1 FHL1 TIMCC RGS5 AGER CLEC2B COPB2 CD3E
C2CD2L CFAP68 SRC TRIM2 ZNF274
